Organism: Homo sapiens
Source: Enrichr library LINCS L1000 Chem Pert
Set type: genes differentially expressed after treatment with a drug or compound
Resource: https://clue.io/

Up-regulated or higher (97):
ABR, ARHGAP11A, ARID4B, C5, CA3, CCL2, CCND2, CD63, CDH3, CIZ1, CLCNKB, COPS7B, COPS8, CPNE6, CPOX, CRB1, CSK, CUL4B, CYP2A7P1, DBI, DBP, DDX4, DECR2, DLD, EDA2R,
ERG28, EXT1, EYA2, FTSJ1, GRK6, GUF1, H2BC21, H2BC8, HMBS, HNRNPA3, IDE, IGLL1, IL13RA1, IMPG1, INO80B, ISG20L2, ITGA4, ITGB1BP1, IVD, JUN, KCNK15, KCNK5, KDM4A, KIAA0894, KNG1,
LIMK1, LMO4, LMX1B, LOC100508797, MAP2K2, MEIS3P1, MPZL1, MRPL15, MT1G, MUSK, NBR1, NCR3, NEU2, NPRL3, NPTN, NR4A1, NRG1, NRXN2, OPRPN, OSBPL7, PATJ, PBX1, PEBP1, PKLR, PMEPA1,
POU4F2, PPFIBP2, PPP1R7, PRKCI, PRR14, PSMD10, PTPN21, PWP1, REEP4, RPS6KB1, ST8SIA3, SULT1E1, TAPBPL, TBC1D1, TJAP1, TM9SF1, TRPM3, WNT7A, WSB2, YIPF1, ZNF93, ZRSR2

Down-regulated or lower (71):
- AAK1 (AP2 associated kinase 1)
- ABHD5 (abhydrolase domain containing 5, lysophosphatidic acid acyltransferase)
- ACTB (actin beta)
- ADAM11 (ADAM metallopeptidase domain 11)
- ADCY2 (adenylate cyclase 2)
- AGBL2 (AGBL carboxypeptidase 2)
- AKR1C1 (aldo-keto reductase family 1 member C1)
- ALDH9A1 (aldehyde dehydrogenase 9 family member A1)
- AMACR (alpha-methylacyl-CoA racemase)
- AP3S2 (adaptor related protein complex 3 subunit sigma 2)
- ARL6IP4 (ARF like GTPase 6 interacting protein 4)
- ASAP3 (ArfGAP with SH3 domain, ankyrin repeat and PH domain 3)
- ATP2A3 (ATPase sarcoplasmic/endoplasmic reticulum Ca2+ transporting 3)
- ATP2B1 (ATPase plasma membrane Ca2+ transporting 1)
- AVEN (apoptosis and caspase activation inhibitor)
- BCAT1 (branched chain amino acid transaminase 1)
- CAT (catalase)
- CCL18 (C-C motif chemokine ligand 18)
- CCNB1 (cyclin B1)
- CD44 (CD44 molecule (IN blood group))
- CD7 (CD7 molecule)
- CDC27 (cell division cycle 27)
- CDT1 (chromatin licensing and DNA replication factor 1)
- CHD7 (chromodomain helicase DNA binding protein 7)
- CHKA (choline kinase alpha)
- CHRD (chordin)
- CLEC1B (C-type lectin domain family 1 member B)
- CLEC2B (C-type lectin domain family 2 member B)
- CSGALNACT2 (chondroitin sulfate N-acetylgalactosaminyltransferase 2)
- CTNND1 (catenin delta 1)
- DKC1 (dyskerin pseudouridine synthase 1)
- DKK3 (dickkopf Wnt signaling pathway inhibitor 3)
- DOK4 (docking protein 4)
- EHD1 (EH domain containing 1)
- ESRRA (estrogen related receptor alpha)
- FAM120A (family with sequence similarity 120 member A)
- FBLN2 (fibulin 2)
- FBP2 (fructose-bisphosphatase 2)
- FBXO38 (F-box protein 38)
- FNDC3A (fibronectin type III domain containing 3A)
- FOXG1 (forkhead box G1)
- GABRA4 (gamma-aminobutyric acid type A receptor subunit alpha4)
- GLP2R (glucagon like peptide 2 receptor)
- GNA15 (G protein subunit alpha 15)
- GNAI2 (G protein subunit alpha i2)
- GOLGB1 (golgin B1)
- GUCY1B1 (guanylate cyclase 1 soluble subunit beta 1)
- H4C4 (H4 clustered histone 4)
- HADHB (hydroxyacyl-CoA dehydrogenase trifunctional multienzyme complex subunit beta)
- HCG4B (HLA complex group 4B)
- HEMK1 (HemK methyltransferase 1, mitochondrial release factors N(5)-glutamine)
- HFE (homeostatic iron regulator)
- HLA-DRA (major histocompatibility complex, class II, DR alpha)
- HNRNPH2 (heterogeneous nuclear ribonucleoprotein H2)
- IFNA2 (interferon alpha 2)
- IGFBP3 (insulin like growth factor binding protein 3)
- ITGB3 (integrin subunit beta 3)
- ITSN1 (intersectin 1)
- KLHL26 (kelch like family member 26)
- LINC00574 (long independently transcribed non-coding RNA 574)
- NALF2 (NALCN channel auxiliary factor 2)
- NUDCD3 (NudC domain containing 3)
- PAGR1 (PAXIP1 associated glutamate rich protein 1)
- PYGL (glycogen phosphorylase L)
- REX1BD (required for excision 1-B domain containing)
- SKIC2 (SKI2 subunit of superkiller complex)
- SLITRK2 (SLIT and NTRK like family member 2)
- TERT (telomerase reverse transcriptase)
- TNFRSF21 (TNF receptor superfamily member 21)
- ZSCAN5A (zinc finger and SCAN domain containing 5A)
- ZSWIM1 (zinc finger SWIM-type containing 1)

Gene list: CPC006 AGS 6H-mesoridazine besylate-10.0
